# Hearing loss homepage hereditary syndromic, PMC6440668 (Table4)

Organism: Homo sapiens
Source: Enrichr library Table Mining of CRISPR Studies
Set type: hits from tables of published CRISPR screens

Genes (40):
EDN3, FOXI1, EDNRB, MYO7A, MITF, TWNK, SIX1, SNAI2, CLRN1, COL4A3, SEMA3E, NDP, COL11A2, TCOF1, CLPP, ERAL1, CDH23, LARS2, COL4A4, COL9A1, USH1C, HSD17B4, SLC26A4, USH2A, SOX10,
KCNE1, PCDH15, COL11A1, PAX3, WHRN, SIX5, CHD7, KCNJ10, POLR1C, COL4A5, COL2A1, COL9A2, HARS2, EYA1, POLR1D

Study: PMC6440668
